Set: SCCPDH
Species: Homo sapiens
Database: Harmonizome dataset CM4AI KOLF21J CRISPRi Gene Perturbation Atlas
Description: saccharopine dehydrogenase (putative).  (NCBI Entrez Gene Database, 51097)
Set type: gene perturbation
Association: gene-gene perturbation associations by differential expression of gene A following perturbation of gene B
Measurement: gene expression by RNA-seq

Increased expression (240):
PRSS21, NCKAP1L, PTGER2, HSD11B1, UPB1, TSGA10IP, PRAP1, RHCG, CBX7, TAAR1, SLC17A8, KYNU, LRRC38, NLRP1, HAPLN2, SLC5A7, RAD9B, GIMAP4, IL17B, LRG1, TNFRSF13B, CD300A, AGTR1, UPK1A, HBA1,
GJB5, SKOR2, CXorf65, FBXL8, LIPH, DUXB, SPINK4, PGAM4, TNNI2, SERPINE3, SIRPB2, OR10A2, LRRC14B, RPE65, CACNG1, H2BW2, MYO1A, CYP27B1, C2orf78, OR2AG1, ACY3, HES2, GAD2, SLC10A4, BMP3,
TREML1, ADAT3, RFPL3, CXCL1, TRPV5, STEAP4, ARPP21, KCNE1, PSCA, C8orf74, COPZ2, CD180, FAM90A11, LOC112694756, TMEM275, ALDOB, GBP3, FRG2C, PKD2L1, CEACAM6, SLC2A5, IQCF3, RAB36, GPRASP3, DIPK1C,
CIMAP1A, CIMIP4, EPCIP, LOC124906010, TMA7B, CFAP97D2, MINDY4B, CIBAR2, PEAK3, STPG3, MYL10, LY6H, SAMD15, CFAP99, PCDHA6, OR2A1, FAM153A, SRL, LRTM3, HLF, FOLR1, INHBB, SLC5A1, IRF8, TNFRSF14,
SAA2, MYH15, ZNF578, CACNA1S, LDHAL6B, CKM, SCN10A, AXDND1, IL31RA, WNT11, TREM2, NPR3, TMEM132D, SLC7A9, ERICH6B, WFDC6, ADAM7, MAB21L3, TRIM55, FAM209A, PCDHGA3, MCCD1, LRRIQ3, ANKRD66, APBB1IP,
OLR1, GAGE10, EDN2, AMIGO1, UBQLN3, GRK1, THTPA, C11orf91, HHATL, ALOXE3, VWA3B, SEC14L3, VAV1, GPR62, NKX6-2, GFY, ERVV-1, CPN2, NPY2R, GOLGA8K, ITGAM, DMRT1, ACSBG2, SLC4A1, SLC22A24,
COL6A5, CDRT15L2, SST, LENEP, KLHL6, PTPN20, ITGB3, PLCL1, UFSP1, MEIG1, OR56B1, MMP1, MAGEA9B, CMPK2, PAQR6, AMER3, MAEL, CARD9, C5AR2, TRPM8, AGR2, CACNA2D4, ABRA, PASD1, AOC1,
GPRC5A, TAS2R46, SHBG, PGM5, HTR4, TUBAL3, TMIGD2, TRIM29, ALAS2, VAX2, CCDC154, KCNC2, ANKRD62, LRRC46, SRGAP2C, SLC22A31, CSGALNACT1, GPR146, MGARP, DPH3, HNRNPLL, RLIM, PWWP2A, HS3ST2, ANKRD11,
FOXN3, ACAD10, ANKRD30BL, CUL2, TENT5A, SS18, STK35, KIF18B, AIPL1, CXCR5, HPX, LMNTD1, IRX1, ANKRD33B, HTR3A, URM1, TUBA1A, PLIN4, HYPK, CCDC68, SVOPL, UPK3A, SERPINI2, EPB41L4A, ATG4A,
XIRP2, PCF11, TMTC4, NDRG1, MUSTN1, CPA6, DUSP14, NR3C1, WDR19, NR2E3, KIF13B, VPS13C, MYO6, EEIG2, SUB1

Decreased expression (93):
PLEKHN1 PIWIL4 BTN3A2 BRINP3 BMP8A CSMD3 DNAH8 TMEM215 PRRT4 PARP15 BCAS1 PPEF1 SERPINF2 MYOT MEIOB SCIN S1PR1 SLC9C2 ABCG4 TDRD6 CD164L2 APLN ZBTB32 BMP2 TMEM151A
IL16 SHOX PCP4L1 BCO1 BATF3 STX19 TRPA1 RHCE ART4 OR56A1 RSAD2 CCL25 MARCHF10 RUFY4 BAIAP3 PCDHGB2 WBP11 ALOX12 CDH18 HTR1E TMED7 MTG2 MOCS3 CHEK1 CDK9
ZNF284 DDX24 KCNA3 LECT2 SAXO2 NAP1L5 RAB24 MB21D2 TCF24 LDB3 RYR1 STUB1 PCBP4 CMKLR2 MAP1B MTG1 SP1 CDC14B CDK18 TRIM52 PDXP HMGB3 TRIM37 EBNA1BP2 MFAP1
EGFL7 KRAS ABLIM2 FAM78A INCENP SLC7A8 TTI1 KCTD18 GRIP2 SLC16A5 ZNF569 JPT1 MEMO1 TYK2 RALBP1 TNFAIP2 VBP1 HEBP1
